LJP008 A375 24H-CGP-60474-1.11
Homo sapiens, Enrichr library LINCS L1000 Chem Pert

Set type: genes differentially expressed after treatment with a drug or compound
Resource: https://clue.io/

Up-regulated or higher (151):
ISG15, AOX1, NELL2, TSPAN13, SLC39A6, ZDHHC11, LTBP1, STC1, FMO2, TRD, SHC1, GREM1, ZFPM2, ELOVL5, PTPRD, ATP2B1, CCN2, ADAMTS1, SUCLG2, FOLR1, GUK1, FOSB, NEBL, DLC1, ME2,
JUNB, MEIS1, TMSB15A, MN1, INHBA, SSPN, IL6, RBP1, NR4A3, ITM2A, CTSZ, CDH6, PDK4, TPGS2, CLU, SMYD3, SERPINI1, COBL, IER3, ASPN, BTG2, CD1C, DNPH1, PERP, RETREG1,
RAMP1, RGS16, PRKACB, ADH1B, TYROBP, APLP2, TPBG, F3, PCDH17, IFITM1, MXRA5, KCNJ2, HEG1, MAP7, CPVL, ATF3, LAMP5, PLVAP, CCL8, NTS, PLAGL1, BASP1, TCF4, HSPB8, PNKP,
PRKCB, LYN, CTNND2, CYFIP2, GPX3, H1-2, VWA5A, PTN, IDS, SERPING1, ADIRF, COL15A1, FGL2, RSAD2, SORD, GPM6A, BEX4, MAN1A1, APOLD1, ACKR3, COG5, CCN1, LOC100170939, DHCR24, RPS4Y1,
ALDH1A2, PLAU, GUCY1A1, BHLHE40, TMEM47, EGR3, SDC2, CD46, GADD45B, RHOBTB3, EPB41L3, TRIM36, TRH, EGR2, TRBC1, CHAC1, FGF13, TSPAN7, SCG2, RAI2, ICAM3, TACSTD2, MSRB2, CDH11, FOXF1,
AKR1B1, NR4A2, CPE, GUSBP3, SOX17, FBLN1, PAMR1, EMP1, PTGS1, MOCOS, ADCY1, CSRP2, CADM1, RGS5, COLEC12, SPARCL1, EGR1, MDFIC, ORAI2, DACH1, ZSCAN18, GRIA2, TPD52, NR4A1, BAG2,
HIP1

Down-regulated or lower (92):
KRT14 RNPS1 PRKCA USP22 NRN1 ELF5 KLK11 POU2AF1 BCL2A1 PNP TOB1 PLK1 FASTKD5 TOP2A CDC25B CEACAM5 PRNP FCGBP ACSL1 CTNND1 ZDHHC7 ESF1 SRSF2 STAB1 IDI1
ZFP36L1 TXLNA TBC1D4 USP7 AKR1B10 ACTN1 IL1R2 IGFBP4 CALML5 EIF5B TYMS TM9SF3 RAB13 ADORA2B CXCL5 PRPF4 PACSIN2 CCNA2 POLE2 CCNB2 FSCN1 TCN1 SUV39H1 CEACAM1 NUP62
NID1 MKNK2 MIA ZMYM2 GABRP MYBPC1 ATP1B1 GOLGA4 ABCF3 DNAJB1 SPINK1 ACSL3 SMCO4 DLK1 TUBB2A DKK1 TFRC NOP56 SNX7 JMJD6 BAD PTX3 SLC16A3 EIF5 ALDH1A1
PEG10 SRGN MELK APOBEC3B KRT23 CDC20 PRRC2C ADGRG6 SNRPB HSPA8 PLIN2 TIMM9 PCNA GRWD1 CCL20 FERMT1 RXYLT1
